# SAP30L

Organism: Homo sapiens
Source: CM4AI KOLF21J CRISPRi Gene Perturbation Atlas, Harmonizome

Up-regulated genes (215):
ACSM1, ADGRE1, ADH7, ADTRP, AIRE, ALDH3A1, ALG9, ALPK1, ANKRD33, ARHGDIB, ARL13A, ATP13A4, AWAT1, B3GNT4, BCL11A, BKGD, BOLA3, BSPH1, C17orf113, C1orf162, C2orf80, C3AR1, CALHM3, CAMKK1, CAPN14,
CCL15, CCNB2, CD3G, CDH22, CELA3B, CFAP206, CH25H, CHRAC1, CHRM1, CHRNA1, CIB4, CIMAP2, COA4, COL25A1, COX7C, CRHBP, CRK, CRYAA, CRYBA1, CRYGA, CSRP3, CXCL13, CYP2D6, DBH, DEFB106B,
DERPC, DIPK2B, DNAAF6, DNAI7, DPM2, DUSP8, ELAVL4, EPHB3, ERCC2, ERG, ERICH3, EYS, EZHIP, FAF1, FAM167A, FBXO39, FCGR1A, FLACC1, FNDC8, FSCN2, FZD1, GALNT15, GBP4, GGACT, GLIPR1L2,
GOLGA6C, GOLGA8Q, GPR20, GPR6, GRK1, H3-3A, HBB, HEPACAM, HGSNAT, HLA-DOB, HNRNPA1, HRG, IFIT1B, IGFL3, IL17F, IL17REL, IL36R, IL6, IMPG2, INO80D, ISM2, ITGAX, ITIH2, KCNA5, KCNK4,
KCNS1, KCNV1, KISS1, KLK5, KRT77, LGALS7B, LRRC10B, LRRC24, LRRC43, LRRC70, LYZL6, MAG, MAP3K7CL, MBOAT1, MCHR2, MDH1, MDK, MECR, MEF2A, MINAR2, MIP, MPL, MROH2A, MRPL27, MRPL34,
MS4A10, MS4A13, MS4A6E, MT2A, MUC17, MUCL1, MYF6, MYO18A, NDP, NEURL2, NPFF, NPIPA9, NPIPB6, NUDT15, OAS1, OC90, OOSP1, OR14A2, OR2J3, OR2T8, OR5P3, OR7D2, P2RX1, PABPC1L2A, PASD1,
PCK1, PDE7B, PGA4, PINK1, PITX1, PLET1, PMP2, PNCK, POU3F4, POU4F1, PRH2, PRKAR2A, PRR23A, PRR29, PSMC3IP, PSORS1C1, PXT1, RAB19, RAB23, RBP1, SAPCD1, SBSN, SET, SHOX, SLC22A16,
SLC35A4, SLC5A8, SLC6A13, SLCO2B1, SLFN11, SMU1, SPACDR, SPATA25, SPINK8, SRPK3, SSTR5, SULT1A2, SYT15, TAL2, TDRD6, TEKTIP1, TENT5C, THEMIS, THPO, TLR1, TMEM238L, TMPRSS6, TNIP3, TRIM29, TRPC5OS,
TUBB1, TXLNA, UROC1, UTS2, UTS2B, VMO1, WDR73, WNT3, XCR1, XKR3, ZBTB16, ZNF451, ZNF564, ZNF664, ZNF705D
